Gene set: CPC001 PC3 6H-ag 494-10.0
Species: Homo sapiens
Database: Enrichr library LINCS L1000 Chem Pert
Set type: genes differentially expressed after treatment with a drug or compound
Resource: https://clue.io/

Up-regulated or higher (22):
INPP5B, CALY, XK, FOXF1, DCAF11, INTS9, NR4A3, PRAMEF11, FLJ42627, PDGFRA, MELK, DICER1, ADH5, POLR2I, ITPR1, NTRK2, IKBKE, NCR1, TANK, PTK2B, CHAC1, HSPH1

Down-regulated or lower (24):
- ADAMTS7 (ADAM metallopeptidase with thrombospondin type 1 motif 7)
- ADRA1A (adrenoceptor alpha 1A)
- AHNAK (AHNAK nucleoprotein)
- AQP1 (aquaporin 1 (Colton blood group))
- ARMCX6 (armadillo repeat containing X-linked 6)
- ATF1 (activating transcription factor 1)
- ATP2B2 (ATPase plasma membrane Ca2+ transporting 2)
- BAHCC1 (BAH domain and coiled-coil containing 1)
- BBS4 (Bardet-Biedl syndrome 4)
- BCLAF1 (BCL2 associated transcription factor 1)
- BDH2 (3-hydroxybutyrate dehydrogenase 2)
- BLMH (bleomycin hydrolase)
- BRD4 (bromodomain containing 4)
- CALM1 (calmodulin 1)
- CSGALNACT2 (chondroitin sulfate N-acetylgalactosaminyltransferase 2)
- CTRB2 (chymotrypsinogen B2)
- DEXI (Dexi homolog)
- EIF4A1 (eukaryotic translation initiation factor 4A1)
- GSDME (gasdermin E)
- HNRNPH3 (heterogeneous nuclear ribonucleoprotein H3)
- HOXA11 (homeobox A11)
- NOS3 (nitric oxide synthase 3)
- PPP2R5D (protein phosphatase 2 regulatory subunit B'delta)
- RECK (reversion inducing cysteine rich protein with kazal motifs)
